Genes Down-Regulated In Genes Changed In HDACi 9B Treated Vs Untreated Friedreich Ataxia Patient Blood Cells GSE30933
Mus musculus, Enrichr library HDSigDB Mouse 2021

Study: GSE30933
Set type: gene signatures collected for Huntington's disease research
Resource: https://www.hdinhd.org/

Genes (25):
- Ago2 (argonaute RISC catalytic subunit 2)
- Ccdc71 (coiled-coil domain containing 71)
- Dazap2 (DAZ associated protein 2)
- Dck (deoxycytidine kinase)
- Epc1 (enhancer of polycomb homolog 1)
- Ets1 (Ets proto-oncogene 1, transcription factor)
- Foxp1 (forkhead box P1)
- Gar1 (GAR1 ribonucleoprotein)
- Hnrnpa3 (heterogeneous nuclear ribonucleoprotein A3)
- Itpr1 (inositol 1,4,5-trisphosphate receptor 1)
- Klf9 (Kruppel-like transcription factor 9)
- Lbh (limb-bud and heart)
- Lrch3 (leucine-rich repeats and calponin homology (CH) domain containing 3)
- Lypla1 (lysophospholipase 1)
- Nbr1 (NBR1, autophagy cargo receptor)
- Nufip2 (nuclear FMR1 interacting protein 2)
- Rad21 (RAD21 cohesin complex component)
- Rassf5 (Ras association (RalGDS/AF-6) domain family member 5)
- Sfmbt2 (Scm-like with four mbt domains 2)
- Spin1 (spindlin 1)
- Taf15 (TATA-box binding protein associated factor 15)
- Taok1 (TAO kinase 1)
- Tra2a (transformer 2 alpha)
- Vasp (vasodilator-stimulated phosphoprotein)
- Vezf1 (vascular endothelial zinc finger 1)
